STAT6 KO MOUSE GSE25088 CREEDSID GENE 1160 DOWN
Mus musculus (genes given as human orthologs), ChEA3 benchmark signatures

Content: genes that go down after a single transcription factor is knocked out, knocked down or overexpressed (GEO study)

Genes (145):
ACKR3, ACTR3B, ACY1, ADM2, ADTRP, AEBP1, ALDH1A2, APOL6, ARG1, ATP10D, ATP1A4, BGN, BMP1, C6, CACNA1S, CAPN11, CAVIN3, CCDC14, CCL17, CCL22, CCL24, CCL5, CCN1, CCN2, CCR7,
CD248, CDH11, CLMP, CNN3, COL1A1, COL1A2, COL3A1, COL5A2, COL6A1, COLGALT2, CRLF1, CTSE, CXCL5, CYP1B1, CYS1, DCN, DKK2, DPT, EPN3, EREG, FAM171A1, FAM20A, FAT1, FBLN2, FBN1,
FGF22, FGF7, FKBP10, FSCN1, FSTL1, GDF3, GHRL, GPR153, GREM1, GRIN2C, HMX3, IFNA2, IGHG1, IGHM, IGLC2, IL17B, IL33, IL5RA, ILDR1, JCHAIN, KLHL30, KLHL41, KRTAP21-1, KRTAP3-1, LHFPL6,
LOX, LOXL1, LTA, LTBP2, LZTS3, MCAM, MGAT5B, MGP, MLXIPL, MRC2, MUCL1, MYH3, MYL9, MYO7B, NAT1, NECTIN3, NKX3-2, NR3C2, PAWR, PCDHA2, PCOLCE, PDCD1, PDCL2, PDGFRL, PHLDB2,
PI4K2B, PLPP1, PLPP7, PPP1R3G, PRG4, PRSS23, RAG2, RPL39L, RPL3L, RTN1, RYK, SCUBE3, SERPINB2, SERPINE1, SERPINF1, SERPINH1, SLC25A31, SLC2A4, SLC39A2, SMCO1, SNAI2, SP5, SPARC, SPMIP9, STAT6,
STMN4, TAGLN, TBX1, TBX15, TBX18, TEX38, TIMP1, TM4SF1, TMEM35A, TMEM45A, TMEM98, TRIM67, TRIM72, UCN2, VASN, VGLL3, WDR27, WDR86, WFDC5, YPEL4
